Organism: Homo sapiens
Source: Harmonizome dataset LINCS L1000 CMAP Signatures of Differentially Expressed Genes for Small Molecules
Set type: small molecule perturbation
Association: gene-small molecule associations by differential expression of gene following small molecule perturbation
Measurement: gene expression by L1000 assay

Increased expression (38):
- CDKN1A (cyclin dependent kinase inhibitor 1A)
- ADM (adrenomedullin)
- CA2 (carbonic anhydrase 2)
- HEY1 (hes related family bHLH transcription factor with YRPW motif 1)
- DDIT4 (DNA damage inducible transcript 4)
- KRT5 (keratin 5)
- ESR1 (estrogen receptor 1)
- CCL2 (C-C motif chemokine ligand 2)
- TACSTD2 (tumor associated calcium signal transducer 2)
- SEMA3C (semaphorin 3C)
- LITAF (lipopolysaccharide induced TNF factor)
- IGFBP3 (insulin like growth factor binding protein 3)
- KRT17 (keratin 17)
- LYZ (lysozyme)
- CHST15 (carbohydrate sulfotransferase 15)
- IGFBP5 (insulin like growth factor binding protein 5)
- MYOF (myoferlin)
- NFKBIA (NFKB inhibitor alpha)
- SERPINA1 (serpin family A member 1)
- IGL (immunoglobulin lambda locus)
- GUSBP11 (GUSB pseudogene 11)
- PALLD (palladin, cytoskeletal associated protein)
- LGALS1 (galectin 1)
- XIST (X inactive specific transcript)
- CLIC4 (CLIC family member 4)
- STC2 (stanniocalcin 2)
- 1060P11.3
- COL3A1 (collagen type III alpha 1 chain)
- GPER1 (G protein-coupled estrogen receptor 1)
- WNT5A (Wnt family member 5A)
- CRABP2 (cellular retinoic acid binding protein 2)
- VOPP1 (VOPP1 WW domain binding protein)
- GRIA2 (glutamate ionotropic receptor AMPA type subunit 2)
- RELB (RELB proto-oncogene, NF-kB subunit)
- PRAME (PRAME nuclear receptor transcriptional regulator)
- MBOAT7 (membrane bound acylglycerophosphatidylinositol O-acyltransferase MBOAT7)
- EVL (Enah/Vasp-like)
- ID1 (inhibitor of DNA binding 1)

Decreased expression (15):
- CHRDL1 (chordin like 1)
- SQLE (squalene epoxidase)
- MSMO1 (methylsterol monooxygenase 1)
- LDLR (low density lipoprotein receptor)
- DHCR24 (24-dehydrocholesterol reductase)
- MSLN (mesothelin)
- FDPS (farnesyl diphosphate synthase)
- SLC27A2 (solute carrier family 27 member 2)
- INSIG1 (insulin induced gene 1)
- ATP8A1 (ATPase phospholipid transporting 8A1)
- HMGCS1 (3-hydroxy-3-methylglutaryl-CoA synthase 1)
- SYBU (syntabulin)
- PAIP1 (poly(A) binding protein interacting protein 1)
- FOLR1 (folate receptor alpha)
- IDI1 (isopentenyl-diphosphate delta isomerase 1)

Gene list: BRD-K57011718_UK 356618_VCAP_24.0_h_10.0_um
